Gene list: BRD-A12372458
Species: Homo sapiens
Database: Harmonizome dataset LINCS L1000 CMAP Chemical Perturbation Consensus Signatures
Set type: small molecule perturbation
Association: gene-small molecule associations by differential expression of gene following small molecule perturbation
Measurement: gene expression by L1000 assay

Increased expression (200):
LHPP, CNTNAP2, ACTC1, RPH3A, RTN2, IFITM3, ROGDI, ATP6V1B1, NACAD, AOAH, KCNQ2, MYL9, OLFML2A, AGRN, CER1, SLC17A1, MYBPC2, COL4A1, OR1D2, PTP4A2, TBX21, ACTA1, PARK7, MAP4K2, SYNGR1,
SORL1, FGFR4, VCAM1, TRHDE, GDPD5, ARB2A, DIPK1A, LSM14A, CLTCL1, FUBP3, MCAM, REEP1, GSK3A, MYF5, CARD9, F10, PCBP4, SCN2B, NHLH2, MYO1F, BCAT2, ADGRB2, TRPM3, INA, MYH8,
IFITM2, KLF12, MTRR, HIVEP3, PREP, USP48, RAB11A, SLC6A12, KCNJ12, ACTN3, INSL3, IFIT1, PRKCI, CDK6, STUB1, NCDN, SSTR3, MAN1B1, IL32, MICAL1, ASCC3, THSD4, MAPK8IP2, ITGAL, LGALS1,
PDZD7, ABHD17A, ISL1, IQSEC3, GBP1, PART1, EFHD2, SCNN1D, B3GAT3, SLC17A6, GRPR, PCDH12, CD247, HYAL2, FSTL1, HMHB1, VWA1, TNK1, TNNT3, CUTA, TLN2, PSG9, FLNC, PAK2, CDH15,
KRT38, RPIA, PDE5A, RAB6B, UGT2A3, GUCY1A2, NACA4P, PSMC5, CDH6, FCN1, NISCH, TARDBP, XRCC6, ADCYAP1, PIGQ, RBFOX2, HTATSF1, FKBP9, HSPA12A, ETNK2, CDH16, XCL1, RUSC1, CDR2L, ADAMTS8,
SNCA, DALRD3, SYN3, VASP, LGALS3BP, KIR3DL3, PPEF1, NDN, FKBP8, TNFSF10, GNRH2, IRF2BP1, HUNK, CAPZA1, SLC25A13, LRTM1, IFITM1, IL1RN, TMEM35A, URB2, RAP1GAP2, KCNJ1, ITGB1, TRPV1, BSG,
NDOR1, CALHM2, MAL, TEK, CAMTA1, FGL2, ADGRL1, XAB2, HOXA4, SLC4A1, CD7, NTRK1, RAB1B, ITGB2, BORCS8, DLGAP4, SAR1A, WNT11, FBXW10B, ITM2B, SPEN, CHRNA1, ALDH1A3, CYP1A1, SCARF1,
LILRA2, EXTL3, PIK3CD, TUBB4B, RCAN2, HMCES, SLC4A3, GZMM, SPTAN1, CX3CR1, RGN, NAGA, VAMP2, ACSS3, ADGRA2, APOBEC2, FST, TMEM132A, GDAP1, MYOG, GLYAT, HK3, PLEKHJ1, ART4, NEUROG1

Decreased expression (210):
GATAD1 EPS8 ZNF3 MAD2L1BP CHCHD2 ASCC1 KAT6A DDIT4 SAP30 TSC22D3 SLC7A11 MYC MON2 CEBPG PELO GCNT3 ADPRM DCLRE1C FOXG1 INPP1 CCNO MRPL18 MAFG ZNF274 TRMO
STAM2 INSL4 MFSD6 DCAF7 EIF1B SETD5 GORASP2 KRCC1 ZNF212 FBXL14 ZNF282 EIF5 TJP1 EEF1AKMT3 CNPY2 GTF3C3 LRIF1 ARL4A RNFT1 RXYLT1 CTDSP2 POLDIP2 SAV1 ASF1A TRIM27
BET1 SLC35B1 MLXIP TMBIM1 PHF20L1 ARHGEF2 ZNF7 DNAJB12 TTC4 HOXB9 SETDB1 HNRNPDL PIGH RAB9A ULBP2 VAPB DHRS9 EIF2S2 MARF1 MYB GFPT1 ZNF16 PEX12 TFG RNF146
CGGBP1 TBL2 TESC ALKBH1 NCOA4 MTCH2 YIPF6 KIF24 ZNF133 RAB5IF FGB RASA4 PATJ SCAND2P DCP1A TAOK3 MARCHF5 AGR2 ZNHIT3 HGD ITCH PMS2P3 NOS1AP TERF2 OLIG2
DENND4C E2F5 MDM2 SHMT2 WIF1 GDE1 MDH2 COMT PDE4B GTF2H2B ADNP CHAF1B TXNRD1 PSMD11 WASF2 DONSON LSM8 METTL25B ZNF23 OSGIN2 AP3S2 SMC4 SEC61B REPS1 RIT1
AMFR SMIM14 POLR3K ZKSCAN4 RAB3GAP2 RPS26 CATSPERB AGO2 NRBF2 ST7 CDK4 GTPBP2 BACH1 NUDT13 SCUBE2 KAT8 MALL CLDN7 STK24 GABPB1 PARP16 SNHG32 ASPH SIAH1 THAP1
ORMDL2 PHLPP1 CNIH1 CGRRF1 OXSM SKIC8 MTMR4 ATP6V1F MUC5AC MAU2 MERTK HLA-DMA ZNF227 ZNF557 SCAF8 LYRM2 EXOSC8 CCR6 TMEM134 PIP5K1A CALU RBM23 PDCD6IP NFYC IRF5
TANK MCOLN3 RPL13 CARS1 DMTF1 ROPN1B SLC25A5 LCMT1 HAUS4 MLYCD TGDS TDP2 FKBP4 FCF1 SLC6A2 ZFYVE21 ADCY6 SLC9A8 ADAM28 TPD52L1 LRRC1 KIF14 UBFD1 DAPK1 FOXJ2
TARS1 POM121L9P GCC1 ZNF764 CHIC2 HOXD11 PDGFC ATP12A CUX1 FOXC1
